Gene set: GSE143212 0 V 3 BLEOMYCIN MOUSE
Species: Mus musculus
Database: Enrichr library RummaGEO DrugPerturbations 2025
Study: GSE143212
Set type: genes differentially expressed after treatment with a drug or compound
Resource: https://rummageo.com/

Up-regulated or higher (763):
Aaas, Aadat, Aars1, Abcc1, Abcf2, Abhd15, Acmsd, Acot12, Acp3, Acp5, Acsbg1, Actr2, Adam15, Adamts18, Adamts7, Adap1, Adcy4, Adora3, Adra1b, Adra2c, Adrm1, Adss2, Aen, Aifm3, Ajuba,
Akap5, Alas1, Aldh16a1, Alkal1, Amdhd2, Ampd3, Ankle1, Ankrd28, Ankrd9, Ankub1, Anln, Anxa9, Ap1m1, Apba1, Apeh, Apobr, Aqp4, Arap3, Arhgap11a, Arhgap15, Arhgap30, Arhgef3, Armc2, Asap1, Asb17,
Atad2, Atp6v0c, B3gnt3, B4galnt1, B4galt1, B9d1, Babam2, Bbox1, Bcl3, Bgn, Bid, Blacat1, Bnip1, BOLA2B, Bscl2, Bsn, Bst2, Btla, C1qtnf6, C3ar1, Calhm6, Caly, Cand2, Cars1, Casp8,
Cav1, Cbr3, Cby3, Ccdc25, Ccdc51, Ccdc86, Ccdc88b, Ccl28, Ccm2l, Ccna2, Ccnb1, Ccnd1, Ccnf, Ccng1, Cd14, Cd164l2, Cd2, Cd247, Cd302, Cd3g, Cd68, Cd79a, Cd93, Cd96, Cdc34,
Cdc45, Cdca2, Cdca3, Cdh17, Cdh23, Cdhr5, Cdkn1a, Cdkn2b, Cdkn2d, Celsr1, Cenps, Cep192, Cep55, Cfb, Ch25h, Chchd4, Chmp6, Chrnb4, Chst12, Chst8, Cideb, Ckap5, CKMT1B, Cldn2, Clec14a,
Clec1b, Clic3, Clip4, Clns1a, Clu, Cmpk2, Coa4, Col15a1, Col6a3, Colgalt1, Coq3, Coq7, Corin, Cpsf2, Cpt2, Crlf2, Cryab, Crybg1, Cspg4, Cstf1, Ctps1, Ctu1, Cxcl17, Cyb561, CYP4F22,
Cysltr1, D5Ertd579e, Dcaf13, Dcxr, Ddias, Ddit4l, Ddx27, Ddx55, Dglucy, Cit, Dhx58, Dnah10, Dohh, Dph1, Drc4, Dtx2, Dus1l, Dus2, Dynlrb1, Dyrk3, E2f1, E2f4, E2f7, Ebi3, Ect2,
Eda2r, Eeig1, Efna3, Egfl7, Lbp, Eif2b3, Eif2b4, Eif4e2, Eif4ebp1, Eif5a2, Elovl5, Emilin1, Emp3, Epha4, Ephx1, Epsti1, Ercc2, Ess2, Ethe1, Etnppl, Eva1c, Exo5, Exoc4, Exosc9, F2rl2,
Fam171a1, Fam181b, Fam20c, Fam229b, Farsb, Fas, Fbl, Fblim1, Fbxo48, Fcamr, Fcer2a, FCGR1A, Fdx2, Ffar4, Filip1, Flot1, Flywch1, Foxo3, Fth1, FTL, Fzr1, Gale, Galk2, Gapt, Gatm,
Gch1, Gdf15, Gfer, Gfm1, Gfus, Gimap1, Gimap4, Gipc2, Gja1, Gmip, Gmppb, Gnb1l, Gpc4, Gpn2, Gpr137, Gpr161, Gpr174, Gpr21, Gpr22, Gpr26, Gpr4, Gpr65, Gprc5b, Gpx2, Gpx3,
Grhl3, Grpr, Grwd1, Gtf2f1, Gtf3c4, H1f2, H3c1, Hapln2, Hars1, Haspin, Hcls1, Hdhd3, Hes7, Hjurp, HLA-DMB, HLA-DOA, Hnrnpu, Hopx, Hoxd11, Hp, Hsd11b2, Hspa12a, Hspb2, Hspb3, Hspb6,
Hspbap1, Hspbp1, Htra1, Hyal2, Icam4, Ifi35, Ifngr2, Ift57, Igf2bp1, Igf2bp2, Iho1, Il18bp, Il27ra, Il2rg, Il33, Il4ra, Il7r, Incenp, Inka2, Insc, Ints5, Iqgap3, Isg15, Itga3, Itga7,
Itgam, Itgb3, Itgb4, Itgb6, Itk, Kcnab2, Kcnk2, Kcnmb3, Kcnq1, Kif11, Kif1a, Kif20a, Kif22, Kif23, Kif2c, Kif5b, Klc2, Kpna2, Kpna6, Kpna7, Lamtor1, Lap3, Lat, Lcn2, Ldb2,
Lemd1, Lgr5, Lif, Lmcd1, Lmnb2, Lox, Loxl3, Loxl4, Lrg1, Lrp1, Lrrc24, Lrrc8c, Ly6g5b, Lyve1, Lzic, Mab21l3, Maea, Malt1, Map3k7cl, Map4, Map6, Mapk11, Mapk7, Marchf5, Mars2,
Mastl, Mat1a, Matcap2, Mbd1, Mcam, Mcc, Mcm4, Med15, Med8, Melk, Memo1, Metap1, Mgmt, Micall2, Misp3, Mks1, Mlkl, Mmp2, MMP23B, Mmrn1, Mnmip1, Mogat1, Morc1, Mpzl1, Mrap,
Mrm3, Mrpl17, Mrpl2, Mrpl38, Mrpl45, Mrps26, Mrps34, Mrto4, Ms4a4a, Msh6, Msn, Msr1, Msrb3, Msx1, Mtfmt, Mtfr2, Muc4, Mvp, Myb, Mybpc2, Myct1, Myh10, Myo18a, Myo1d, Myog,
Myrfl, Naa15, Naa50, Naglu, Nagpa, Napepld, Ncapg, Ncaph, Nckap1l, Ncoa3, Necap2, Nek2, Nelfcd, Nelfe, Neurl1a, Neurl3, Nfkb2, Nfu1, Nherf1, Nhp2, Nkd2, Nkg7, Nkx2-9, Nkx3-1, Nlrc5,
Nmt1, Nol12, Nolc1, Noxo1, Npdc1, Nptx1, Nqo1, Nr6a1, Nsf, Nsg2, Nt5e, Ntpcr, Nubp2, Nudt18, Nup153, Nup210, Nup50, Nusap1, Nxpe4, Oas3, Odaph, Ogdhl, Oip5, Onecut3, Or14j1,
Or52d1, Or5au1, Or8i2, Otub1, P2ry14, P2ry2, P2ry6, P3h3, Pa2g4, Padi2, Pbx4, Pcare, Pcdh7, Pcolce, Pdcd11, Pde1a, Pdgfc, Pdia2, Pdpn, Pdzd2, Pdzk1ip1, Pgcka1, Pgd, Pgm1, Phlda3,
Phyh, Phyhd1, Pigr, Pik3cd, Pik3cg, Pik3r6, Pim1, Pinlyp, Pla1a, Plau, Plbd2, Plcd4, Plcl1, Plekho2, Plet1, Plk1, Plscr2, Plxnb2, Pnkp, Pnpla7, Pnpt1, Poc1a, Polh, Poll, Polr1c,
Rbp7, Polr3c, Polr3k, Pop4, Pop7, Ppa1, Ppm1g, Ppm1n, Ppp1r14b, Ppp1r16b, Pprc1, Praf2, Pram1, Prex1, Prf1, Prkar1b, Prkch, Prlh, Prmt7, Proz, Prpf19, Prpf6, Prr16, Prr5, Psat1,
Psmb8, Psmb9, Psmc2, Psmc4, Psmc5, Psmd14, Psme2, Psme3ip1, Psrc1, Ptgs1, Ptp4a3, Ptpn1, Ptpn2, Ptpro, Pus1, Pwp2, Pxk, R3hdml, Rab27a, Rabl6, Racgap1, Rad51ap1, Rad54b, Ramp3, Rangap1,
Rapgef4, Rasl10b, Rasl12, Rbm47, Rbms2, Rcan2, Rcc1, Reep6, Rgs3, Rhbg, Rhoc, Rhof, Riok3, Rmi1, Rnaseh1, RNASET2, RNF113A, Rnf121, Rnf128, Rnf157, Rnf208, Rnmt, Rnps1, Rpf2, Rpp25l,
Rrp7a, Rrs1, Rsad2, Rundc3a, Runx3, S1pr1, S1pr5, Sack1d, Samhd1, Sbno2, Scel, Scimp, Scn2b, Sdc3, Sdcbp2, Sec16b, Sema3e, Sema4g, Senp8, Serpina12, Sp5, Sftpd, Sgcd, SGO2, Sh3bgrl2,
Shisa4, Skap1, Slc11a1, Slc13a4, Slc16a6, Slc16a8, Slc19a2, Dda1, Slc1a1, Slc1a4, Slc22a3, Slc24a3, Slc25a21, Slc25a22, Slc26a4, Slc43a3, Slc5a1, Slc5a9, Slc66a1, Slc67a1, Slc9a1, Slco2b1, Sln, Slpi, Smarca4, Smg8,
Smim24, Smim40, Smu1, Snap23, Snap29, Snx7, Snx8, Socs3, Sod2, Sorcs2, Sox11, Sp100, Spag5, Spata7, Spats2l, Spc25, Spock2, Spryd4, Ssbp4, St3gal4, St6gal1, Stat1, Steap1, Steap4, Stil,
Sting1, Stx11, Sugp1, Susd3, Susd6, Suv39h2, Svop, Sync, Syne1, Synj2, Syt11, Syt14, Tacc3, Taco1, Tacstd2, Tal2, Taldo1, Tap1, Tas1r1, Tasl, Tbcc, Tbrg4, Tceanc2, Tcirg1, Tedc2,
Tgm1, Thap7, Thyn1, Ticam2, Ticrr, Tigd3, Timm10, Timm9, Tjp3, Tkfc, Tlcd4, Tlr7, Tm6sf1, Tmc4, Tmem102, Tmem140, Tmem151a, Tmem176a, Tmem176b, Tmem192, Tmem213, Tmem37, Tmem38b, Tnfaip8l1, Tnfrsf13b,
Tnfrsf4, Tnfrsf9, Tnip1, Top2a, Tpgs1, Tpmt, Tpx2, Tradd, Trerf1, Trim15, Trim16, Trmt61a, Tsku, Tspan4, Tsr3, Ttc39a, Tubb4b, Txlnb, Txnip, Uap1l1, Uba3, Uevld, Ulbp1, Unc13d, Unc93b1,
Uqcrc1, Usp18, Usp43, Utp18, Utp23, Utp3, Utp4, Vars1, Vegfa, Vegfc, Vill, Vmp1, Vnn1, Wdfy1, Wdfy4, Wdr17, Wdr18, Wdr3, Wdr59, Wfdc1, Wnk4, Wnt5a, Wwp1, Xaf1, Xkr5,
Xpo5, Ywhag, Zbtb9, Zdhhc12, Zfc3h1, Zfp428, Zfp609, Zfp622, Zic5, Zmat2, Zmat3, Zranb3
